Pexidartinib (hydrochloride)_A-427
Homo sapiens, Harmonizome dataset Tahoe Therapeutics Tahoe 100M Perturbation Atlas

Pexidartinib (hydrochloride) perturbation in A-427 cell line (Tahoe Therapeutics)

Set type: drug perturbation
Association: gene-drug perturbation associations by differential expression of gene following drug perturbation
Measurement: gene expression by RNA-seq

Increased expression (100):
NLGN1, EEF2, DST, PDGFC, ROBO2, OLR1, SCD, ERBB4, CLDN1, PDE4D, SEMA3A, NEBL, TENM3, IMMP2L, NR5A2, PCDH7, HMGA1, PHLDA1, LDHA, PFN1, PCBP2, LRRTM4, ANXA1, EHBP1, PLK2,
CITED2, EPHA6, PCBP1, HUWE1, DTNA, NUP58, NHSL1, TBK1, KLF6, FAT1, BNIP3L, FOXM1, TNFRSF10B, UAP1, ITGBL1, PEG10, ADGRG6, MTAP, P3H2, NFE2L1, EDARADD, TBC1D5, PTPRZ1, PRR16, ECT2,
KRR1, KCNQ5, BIRC6, FLNA, CRIM1, PRELID2, YEATS2, AKT3, RAD51B, HSPD1, GARS1, ZFP64, TAS2R14, RACK1, DLGAP1, DCBLD2, CCT2, CARD16, MAP1B, BCHE, KCMF1, FSTL5, WDR43, FASN, WNK1,
CLDND1, NECTIN3, TMEM106B, PLP2, KSR2, CCDC91, LRBA, TANC2, CDV3, ATXN2L, EIF2S2, PGK1, ACTG1, HDAC9, RERE, RBBP4, KIF18B, GOLT1A, EXOC4, MED13L, RAP1GDS1, ZBTB20, MTCL1, YAP1, TGM2

Decreased expression (100):
- GAPDH (glyceraldehyde-3-phosphate dehydrogenase)
- AREG (amphiregulin)
- HSP90B1 (heat shock protein 90 beta family member 1)
- PTMA (prothymosin alpha)
- TMSB10 (thymosin beta 10)
- FTL (ferritin light chain)
- RPS6 (ribosomal protein S6)
- STARD4 (StAR related lipid transfer domain containing 4)
- ATP5F1B (ATP synthase F1 subunit beta)
- HSP90AA1 (heat shock protein 90 alpha family class A member 1)
- TPT1 (tumor protein, translationally-controlled 1)
- CALM2 (calmodulin 2)
- AHNAK (AHNAK nucleoprotein)
- RPL19 (ribosomal protein L19)
- RPL38 (ribosomal protein L38)
- NPM1 (nucleophosmin 1)
- RPS13 (ribosomal protein S13)
- RPLP2 (ribosomal protein lateral stalk subunit P2)
- NUCKS1 (nuclear casein kinase and cyclin dependent kinase substrate 1)
- RPL8 (ribosomal protein L8)
- RPS27A (ribosomal protein S27a)
- RPS21 (ribosomal protein S21)
- CPOX (coproporphyrinogen oxidase)
- NIPBL (NIPBL cohesin loading factor)
- PPP6R3 (protein phosphatase 6 regulatory subunit 3)
- RPS23 (ribosomal protein S23)
- RPS8 (ribosomal protein S8)
- HNRNPA2B1 (heterogeneous nuclear ribonucleoprotein A2/B1)
- SETD5 (SET domain containing 5)
- RPS29 (ribosomal protein S29)
- YBX3 (Y-box binding protein 3)
- MYL12B (myosin light chain 12B)
- ASPH (aspartate beta-hydroxylase)
- EIF1 (eukaryotic translation initiation factor 1)
- NCAPD2 (non-SMC condensin I complex subunit D2)
- HSPA5 (heat shock protein family A (Hsp70) member 5)
- CANX (calnexin)
- MMP12 (matrix metallopeptidase 12)
- TRMT112 (tRNA methyltransferase activator subunit 11-2)
- FXR1 (FMR1 autosomal homolog 1)
- HNRNPU (heterogeneous nuclear ribonucleoprotein U)
- RPL12 (ribosomal protein L12)
- CNRIP1 (cannabinoid receptor interacting protein 1)
- ALDH1A1 (aldehyde dehydrogenase 1 family member A1)
- RPS15 (ribosomal protein S15)
- NDUFV2 (NADH:ubiquinone oxidoreductase core subunit V2)
- NAP1L1 (nucleosome assembly protein 1 like 1)
- GOLGB1 (golgin B1)
- H1-0 (H1.0 linker histone)
- MYL12A (myosin light chain 12A)
- EIF4A2 (eukaryotic translation initiation factor 4A2)
- RPL11 (ribosomal protein L11)
- SQSTM1 (sequestosome 1)
- RPLP1 (ribosomal protein lateral stalk subunit P1)
- RPL36A (ribosomal protein L36a)
- RRM2 (ribonucleotide reductase regulatory subunit M2)
- PTGES3 (prostaglandin E synthase 3)
- RPL31 (ribosomal protein L31)
- HSPB1 (heat shock protein family B (small) member 1)
- BIRC2 (baculoviral IAP repeat containing 2)
- TAF15 (TATA-box binding protein associated factor 15)
- ACTR2 (actin related protein 2)
- ASH1L (ASH1 like histone lysine methyltransferase)
- RPS25 (ribosomal protein S25)
- RPS10 (ribosomal protein S10)
- ZSWIM6 (zinc finger SWIM-type containing 6)
- DKK1 (dickkopf Wnt signaling pathway inhibitor 1)
- KDM3A (lysine demethylase 3A)
- RAB1A (RAB1A, member RAS oncogene family)
- RPL34 (ribosomal protein L34)
- ANKHD1 (ankyrin repeat and KH domain containing 1)
- OGA (O-GlcNAcase)
- HDLBP (high density lipoprotein binding protein)
- GOLGA4 (golgin A4)
- RPL26 (ribosomal protein L26)
- HSP90AB1 (heat shock protein 90 alpha family class B member 1)
- RPS2 (ribosomal protein S2)
- RPS19 (ribosomal protein S19)
- SLC2A3 (solute carrier family 2 member 3)
- H3-3B (H3.3 histone B)
- AP2B1 (adaptor related protein complex 2 subunit beta 1)
- RSL24D1 (ribosomal L24 domain containing 1)
- RAB10 (RAB10, member RAS oncogene family)
- RPL32 (ribosomal protein L32)
- RPS24 (ribosomal protein S24)
- RPS5 (ribosomal protein S5)
- PJA2 (praja ring finger ubiquitin ligase 2)
- SF3B2 (splicing factor 3b subunit 2)
- NFAT5 (nuclear factor of activated T cells 5)
- RPL9 (ribosomal protein L9)
- TUBA1B (tubulin alpha 1b)
- RPL7 (ribosomal protein L7)
- RPL36 (ribosomal protein L36)
- IL6ST (interleukin 6 cytokine family signal transducer)
- ARID4B (AT-rich interaction domain 4B)
- UBC (ubiquitin C)
- AKAP12 (A-kinase anchoring protein 12)
- P4HA1 (prolyl 4-hydroxylase subunit alpha 1)
- TAF1D (TATA-box binding protein associated factor, RNA polymerase I subunit D)
- DNAJA1 (DnaJ heat shock protein family (Hsp40) member A1)
